Compound: tetramisole
Species: Homo sapiens
Database: DSigDB
Evidence: expression signature from Connectivity Map microarrays

Up in HL60 cells (1):
- LINC00273 (long independently transcribed non-coding RNA 273)
